Cortical Grin1 Cre Rescue GSE98729 1
Mus musculus, Enrichr library RNAseq Automatic GEO Signatures Mouse

Study: GSE98729
Set type: genes differentially expressed between conditions of a GEO RNA-seq study

Up-regulated or higher (250):
A2m, AC139131.1, Acan, Acot11, Adamts15, Adcyap1, Adgrg1, Adra1a, AIM1, Alpk3, Alx4, Amotl1, Ankrd34c, Apol9b, Aqp1, Aqp4, Arhgef16, Arrb1, Atp2c2, B3gnt6, Bcar3, Bcat1, Bdnf, Bgn, C4b,
Cacna1s, Calb2, Capn2, Card10, Cast, Cbln1, Cbln4, Ccdc9b, Cd7, Cdh20, Cdh3, Cep68, Clca3a1, Cldn19, Clec18a, Clec1a, Clec9a, Col1a1, Col28a1, Cort, Cp, Crem, Crh, Crhbp, Csdc2,
Cthrc1, Ctla2a, Cybrd1, Cyp1b1, Cyp26b1, Cyp4f13, Dapk2, Ddah1, Dhrs3, Dip2c, Disp3, Dmxl1, Dsp, Ehd3, Elovl5, Eomes, Eprs1, Erap1, Etnppl, Fabp7, Fam107a, Fam167a, Fam217a, Fat1, Fat3,
Fbln2, Fgfr1, Fn1, Foxd3, Foxj1, Fst, Ftl1-ps1, Ftl1-ps2, Ftl2-ps, Fxyd3, Gdf10, Gfap, Gjd2, Glipr2, Glra1, Glul, Gm11478, Gm2223, Gm8203, Gm8603, Gpr50, Grem1, H1f2, H2bc4, Hadh,
Hey2, Hip1, Hsp90b1, Igf1, Il13ra2, Itga7, Itih5, Itpr3, Kcnab3, Kcnh2, Kcnk15, Klhl30, Klk6, Lama2, Lamc3, Lancl3, Lbh, Lbhd2, Lcat, Lgals1, LHFP, Lhx9, Lima1, Lnpep, Ltbp2,
Ly6c1, Map3k19, Map3k20, Masp1, Matn4, Mdga1, Medag, Megf10, Mindy1, Mrs2, Msi2, Mt1, Mt2, Mtmr11, Myl12a, Nccrp1, Nebl, Nfe2l2, Nid1, Nmb, Nnt, Npr1, Npy, Nrip3, Nrsn1,
Nt5dc2, Ntrk2, Nwd1, Nxn, Olfml2b, Omd, Omp, Or2h1b, Otop2, Oxr1, Paqr8, Parp4, Pcdh15, Pcdhb2, Pcdhgb1, Pcdhgb8, Pcsk1, Pcsk6, Peg10, Phactr2, Phka1, Pitpnm3, Pla2g3, Plagl1, Plcl1,
Plcxd2, Plekhd1, Plod1, Prg4, Prss23, Ptpn13, Ptprz1, Rab37, Rab3b, Ralgapa2, Rapgef3, Rasa4, Reln, Rgs5, Rhoc, Rlbp1, Rnf128, S100a5, Sash1, Scg2, Selenop, Sema3d, Sfrp1, Spp1, Shisa3,
Shisa6, Shpk, Slc22a2, Slc25a45, Slc38a3, Slc39a12, Snrk, Sorcs2, Sparc, Spef1l, Srxn1, Sst, Stab1, Stac2, Svil, Synpo2, Tcn2, Tex15, Tfcp2l1, Th, Timp3, Tm6sf1, Tmem255a, Tmem265, Tram2,
Trh, Trhde, Trhr2, Trim17, Trp53inp2, Trp73, Trub2, Tuba8, Tubb6, Tubgcp5, Ucma, Ush1g, Usp54, Vash2, Vcan, Vgf, Vim, Vsig10l, Vstm4, Vwa5a, Wwtr1, Zfhx4, Zfp105, Zfp507, Zfp871

Down-regulated or lower (250):
Ube2ql1, Cercam, Hs3st4, Kbtbd11, Kctd1, Rbm24, Fkbp1a, Pcdh19, Rbfox3, Cacnb3, Cfap90, Ldha, Lrp13, Palmd, Pknox2, Itpka, Nop10, Pate2, Ngef, B3gat1, Vstm2b, Cygb, Fth1, Smarca2, Atp2b4,
Slc8a2, Rnd1, Trpc1, Plk5, Arhgef2, Myo5b, Dbpht2, Rab3d, Col25a1, Lonrf1, Camkk2, Ajm1, Jpt1, Tprg1l, Pcp4, Tsnax, Fnbp1, Tbr1, Txn1, Snrpb, Spata2l, Tnfaip3, Nudt19, Deaf1, Jph3,
Kcnt2, Rps11, Rprm, Cyp7b1, Gga2, Osbpl10, Adam33, Serinc2, Stx1a, Syt17, Tars3, Prkcg, Gm13378, Gm3883, Myoc, Kcnj9, Ftl1, Gnaz, Rflnb, Vwa3a, Stmn4, Slain1, Crym, Sertad4b, Nab2,
Ing2, Numbl, Flot2, Lamc2, Kcnmb4, Myl4, Arl4d, Gramd2a, Daglb, Abcc8, Kcnq3, Tmem121b, Gpr19, Ak4, Stard10, Entrep2, Etnk2, C1qtnf12, Cdkl4, Plk3, Camk4, Extl1, Ccdc88c, Rasl10a, Syt16,
Esr1, Tmem210, Diras2, Lmna, Cacng3, Jun, Jsrp1, Necab3, Adrb1, Tmem97, Wwc1, Jph4, Fgf13, Bhlhe22, Klf10, Chrnb3, Cplx2, Ankrd34a, Synpo, Tshz3, Crlf1, Vstm2l, Gm5444, Or51e2, Ctxn1,
Cd6, Lgi1, Lrrc26, Per1, Sub1, Spata31f1d, Brpf3, Il33, Kctd4, Rbfox1, Myh3, Nrn1, Capn10, Arpc5, Bhlhe40, Lsm7, Hspa12a, Tmem158, Zdhhc8, Kcnh4, Zfp46, Foxo3, Sqle, Ramac, Vsnl1,
Nhp2, L3mbtl1, Slc68a1, Vwa5b1, Mypn, Spock1, Calm2, Cd34, Dlk2, Cplx3, Spata31f1b, Klc2, Ca10, Chrdl2, Ankrd13d, Inf2, Grp, Hpca, Prss3l, Fdft1, Dkkl1, Sergef, Prkar2b, Ldlr, Zfp189,
Lpcat4, Mark2, Fam3c, Rasgef1a, Dusp8, Zdhhc22, Ntf3, Ypel1, Ptms, Erf, Ncald, Rnf19b, Cracdl, Ppp3r1, Rasal1, Nxph2, Fezf2, Phyhip, Garnl3, Zbed6, Palm3, Fam124a, Pomgnt1, Cpne5, Rp9,
Arhgap10, Dnaaf11, Tlnrd1, B4galnt4, B4galnt3, Prcd, Kcnq4, Il17d, B3galt2, Camk1d, Gm17906, A730061H03Rik, Tgtp1, Basp1, Flot1, Pcsk2, Slc35f1, Tyro3, Mn1, Ehbp1l1, Kif21b, Ssx2ip, Ppp3ca, Ccn3, Acap3,
Kcnv1, Otulinl, Rbm3, Lypd1, Ccdc184, Fxyd7, Grin1, Kcnh3, Dtx4, Zfp948, Coro7, Ngb, Ccl27al, 5031439G07Rik, Jakmip1, Kcnq5, Lurap1, St6galnac5, Tnnc1, R3hdm4, 2210016L21Rik, Irgc, Mgat4b, Kcng1, Camkv
